Organism: Homo sapiens
Source: CM4AI KOLF21J CRISPRi Gene Perturbation Atlas, Harmonizome

Up-regulated genes (193):
ABCA13, ABCC6, ABHD15, ACTR2, AHSG, AK9, AKR1B10, ALOXE3, AMER3, ANAPC1, ANKEF1, AREG, ARPC2, ASAP3, ASCL2, ASZ1, ATOH7, BCL2L15, BTC, BTF3L4, BTK, C7orf57, C9orf57, CATSPERZ, CBY2,
CCDC17, CCR8, CD6, CDKN2B, CFAP54, CFAP61, CFAP65, CIMAP2, CIMIP6, CIMIP7, CITED1, CLSTN3, CMPK2, CPB1, CRY2, CTAG2, DCP1B, DEFB135, DIO3, DMRT1, DNAI7, DNAJB13, DNASE1L2, DUSP29, DUXA,
EIF3CL, EIF4G2, ERFL, FAM131C, FAM178B, FAM221B, FCER1G, FCMR, FGF16, FOXR1, FPR3, GALP, GBP6, GCM1, GDNF, GFAP, GJA3, GOLGA8R, GPAT2, GPRASP3, GRHPR, H2BC3, HACD1, HAS1, HBA2,
HCRT, HLA-DRB5, HMX3, HOXA3, HSFX2, IL1B, IRAG2, ISL2, ISLR, JCHAIN, KCNK9, LAGE3, LLGL1, LOC124904542, LRRC38, LSM11, LY96, LYVE1, MAGEA3, MAGIX, MARVELD3, MFAP4, MICOS10-NBL1, MIOX, MIP,
MOS, MRAP, MUC5B, MUCL1, MVP, MYOM2, NLRP1, NLRP9, NR1H4, NT5DC4, NTN5, OAT, OCA2, OOSP4A, OR10G3, OR13G1, OR2J2, OR51B5, P2RX3, PAX7, PCDHAC1, PCDHB8, PCDHGA7, PCP2, PDCL2,
PDGFC, PITHD1, PLAAT4, PLEK2, POTEJ, PRF1, PROB1, PRPF19, PRRT4, PRSS23, PRSS53, PSMB1, RAB6D, RGL4, RGS8, RIIAD1, ROPN1B, RPL7L1, RRS1, RSU1, RTL9, RXFP2, SCG2, SCIN, SFXN5,
SHC4, SHISA7, SLC25A45, SLC26A2, SLC27A2, SLC2A5, SLITRK1, SMIM22, SOST, SPATA17, SPATA4, SPIN3, SRL, STARD6, STC1, STMN2, STOML3, SV2C, SYT15, TAT, TEKT5, THEMIS, TICAM1, TMEM200C, TMIGD2,
TNFRSF19, TPPP, TPTE, TSSK6, UCP1, UGT2A1, UGT2B7, ULBP1, UPK3B, VCX3B, VHL, VN1R1, VPS51, VWA7, ZBTB47, ZFP36L2, ZIC4, ZNF575

Silenced gene: SHARPIN
